Set: BRD-K88510285_B675700.cdx_SKM1_6.0_h_0.04_um
Species: Homo sapiens
Database: Harmonizome dataset LINCS L1000 CMAP Signatures of Differentially Expressed Genes for Small Molecules
Set type: small molecule perturbation
Association: gene-small molecule associations by differential expression of gene following small molecule perturbation
Measurement: gene expression by L1000 assay

Increased expression (102):
1060P11.3, ADM, AHCYL1, ALDH1A1, AQP1, ATF3, AZGP1, BAG3, CADM1, CD163, CD55, CDC50B, CDH1, CEACAM8, CHI3L1, CHST15, CLC, CLDN3, CLEC5A, COL18A1, COL5A2, COL6A1, COLEC12, CSDE1, CSRP1,
CTSZ, DDAH1, DDIT4, DEFA4, DENND1B, DFFA, DIPK1A, DNAJB2, DNTTIP2, DUSP1, EXPH5, FILIP1L, FOXO1, FTH1, FZD7, GADD45A, GAL, GCLM, GNA11, GRB7, H2BC8, HDLBP, HMGCS1, HMOX1, HSPA2,
HSPA6, IDO1, IGFBP5, IKZF1, IL1R1, IL1R2, INHBA, ITM2C, JUN, KRT19, KRT8, LAMA4, LOXL2, ME1, MFAP5, NELL2, NIBAN1, NUPR1, NXN, P4HA2, PLK2, PLOD2, PMAIP1, PTPRO, RGS2,
RHOB, RHOC, RNASE1, SAT1, SCGB1D2, SCGB2A1, SCGB2A2, SDC2, SERPINH1, SHB, SLC16A1, SLC6A8, SLC7A11, SLCO4A1, SPOCK1, SQSTM1, TCF4, TFAP2A, TGFBI, TPD52L1, TRIB3, TSC22D3, TWIST1, VEGFA, ZNF165,
ZNF395, ZNF586

Decreased expression (92):
HSD17B11, CD47, LYPLA1, ATP2B1, LDHB, RPL37A, CNPY2, PLK1, IMP3, CXCL13, RNF167, STX1A, JPT1, NPY1R, CD37, LUM, ARL6IP5, DYNLT3, MAGEA6, BST2, KRT10, CHSY1, NREP, RRS1, IGHM,
DUSP7, ADCY1, MAGEA3, GTF2A2, ZNF185, TNC, KRT14, LY75, SELENOP, G3BP1, S100A7, EBNA1BP2, HPGD, ARF3, LGALS3BP, TFF1, PLAT, PRKCD, CDKN1C, ZBTB18, XPO7, MS4A1, LEPR, RIPOR2, ATMIN,
SPINK2, CX3CR1, SLC19A2, TMT1A, LTBP1, RARRES1, PLAC8, COMMD8, AKAP7, RPA3, SLC39A6, WASF3, HMGA2, ADD3, CCND3, KRT17, DNAJC12, HIGD1A, PRPF4, SDHAF3, POLR2K, SLC16A7, PTGDS, PRKAR2B, MYD88,
NPY, TNS3, NRN1, TARP, GGH, BEX3, LPXN, SLC39A4, TMEM50A, CCL19, TGFBR2, AQP3, PCYOX1L, CXCL12, MARCKS, PUDP, CSK
